SA-1456305
Homo sapiens, Harmonizome dataset LINCS L1000 CMAP Chemical Perturbation Consensus Signatures

Set type: small molecule perturbation
Association: gene-small molecule associations by differential expression of gene following small molecule perturbation
Measurement: gene expression by L1000 assay

Increased expression (3):
NFKB2, LCE2B, RNF167

Decreased expression (1):
CDC25B
